MGS1162 Murine PPARalphaKO age9to12wk heart oral dose fatty acid triolein v control GSE30495
Mus musculus, Enrichr library SysMyo Muscle Gene Sets

Study: GSE30495
Set type: genes differentially expressed in disease samples or models against controls
Resource: http://sys-myo.rhcloud.com/

Down-regulated or lower (24):
Adrb1 AI464131 Asb18 Bcl6b Dip2b Eepd1 Fam78a Igsf1 Itgb6 Klhdc8a Ky Lynx1 Mcam Mrgprf Mylk4 Nckap5 Nrep Perm1 Podxl Scn5a Shroom4 Sybu Tnfaip8 Zfp46
